BRD-K96799727_-666_A375_6.0_h_10.0_um
Homo sapiens, Harmonizome dataset LINCS L1000 CMAP Signatures of Differentially Expressed Genes for Small Molecules

Set type: small molecule perturbation
Association: gene-small molecule associations by differential expression of gene following small molecule perturbation
Measurement: gene expression by L1000 assay

Increased expression (66):
1060P11.3, AKR1C1, AKR1C2, ASNS, BAG3, BLVRB, BRD4, CA2, CCR1, CD163, CD52, CDKN1A, CEBPB, CELF2, COL15A1, COL1A1, COL5A2, COL6A1, CTSK, CTSL, CXCL8, DCN, DICER1, DNAJB1, DNAJB9,
EGR1, EPHX1, FTH1, GADD45A, GCLC, GCLM, GGH, GPNMB, HERPUD1, HMOX1, HSPA1A, HSPA4L, HSPA6, HSPH1, IER5, ISLR, KEAP1, LCP1, LTB, MAFB, ME1, MMP1, MMP10, MMP11, MMP9,
NCOA3, NFKBIA, PLEKHO2, SERPINH1, SLC7A11, SMAD1, SQSTM1, SRGN, SRRM2, TDO2, TNFAIP3, TXNRD1, UCHL1, UGDH, XBP1, ZFP36

Decreased expression (42):
- DPH2 (diphthamide biosynthesis 2)
- ENPP4 (ectonucleotide pyrophosphatase/phosphodiesterase 4)
- IGFBP3 (insulin like growth factor binding protein 3)
- SKAP2 (src kinase associated phosphoprotein 2)
- TYRP1 (tyrosinase related protein 1)
- HPGD (15-hydroxyprostaglandin dehydrogenase)
- DUOX2 (dual oxidase 2)
- TXNIP (thioredoxin interacting protein)
- ACP6 (acid phosphatase 6, lysophosphatidic)
- PLAAT3 (phospholipase A and acyltransferase 3)
- CAMK2N1 (calcium/calmodulin dependent protein kinase II inhibitor 1)
- NAV2 (neuron navigator 2)
- PLN (phospholamban)
- RBPMS (RNA binding protein, mRNA processing factor)
- TPM1 (tropomyosin 1)
- AKR7A2 (aldo-keto reductase family 7 member A2)
- MCAM (melanoma cell adhesion molecule)
- IER3 (immediate early response 3)
- CHRDL1 (chordin like 1)
- CCND1 (cyclin D1)
- FAM107A (family with sequence similarity 107 member A)
- RNF128 (ring finger protein 128)
- PPARG (peroxisome proliferator activated receptor gamma)
- LGALS3BP (galectin 3 binding protein)
- TOX3 (TOX high mobility group box family member 3)
- NRN1 (neuritin 1)
- GPX3 (glutathione peroxidase 3)
- PNMA2 (PNMA family member 2)
- TIPARP (TCDD inducible poly(ADP-ribose) polymerase)
- DDIT4 (DNA damage inducible transcript 4)
- FAIM (Fas apoptotic inhibitory molecule)
- KRT18 (keratin 18)
- CDKN1C (cyclin dependent kinase inhibitor 1C)
- WWTR1 (WW domain containing transcription regulator 1)
- AMIGO2 (adhesion molecule with Ig like domain 2)
- TPM2 (tropomyosin 2)
- CLDN18 (claudin 18)
- ERBB3 (erb-b2 receptor tyrosine kinase 3)
- SLC1A1 (solute carrier family 1 member 1)
- DACH1 (dachshund family transcription factor 1)
- SLC3A1 (solute carrier family 3 member 1)
- FABP7 (fatty acid binding protein 7)
